Organism: Homo sapiens
Source: Enrichr library LINCS L1000 Chem Pert
Set type: genes differentially expressed after treatment with a drug or compound
Resource: https://clue.io/

Up-regulated or higher (1):
- C6orf62 (chromosome 6 open reading frame 62)

Down-regulated or lower (34):
COL4A6, ARHGDIB, DAXX, CAPNS1, CCNH, OXCT1, CAT, TFDP1, COL5A1, ZC2HC1C, ASB1, EID1, ATP5MJ, HESX1, CAPRIN1, CRB1, GOSR1, CD84, CNIH1, CASP10, CDKL5, GBE1, GTF2A1, CD47, BTN3A1,
HROB, GPATCH3, GPR25, CIC, CTRB2, ITGB5, STAT5B, RPN1, BLOC1S1

Gene set: CPC006 HT29 6H-teniposide-1.25
